# F2R knockdown 96h HT29

Organism: Homo sapiens
Source: Enrichr library L1000 Kinase and GPCR Perturbations
Set type: genes differentially expressed after knockdown, knockout, mutation or overexpression of the named gene
Resource: https://clue.io/

Up-regulated or higher (300):
RXRA, CDK3, ZBTB11, RNF103, VAV1, MYC, FASTKD2, VSX1, PPP4R2, AMZ2, HOXD11, CDON, TIMM44, EML2, CD247, MTHFD2, PAPPA2, HLA-C, APOL2, SDHAP1, KIR3DL3, PTPRJ, KDM6B, RPS10, EML3,
NUP214, FASLG, RHPN1-AS1, BMP3, PPCDC, RNF25, VAMP2, ANGEL1, ARHGEF11, NDUFAF5, MRPL41, ZFHX2, CHN2, KLK1, RPL23A, WWP2, TEX264, KRT83, EIF3D, CC2D2B, RHOC, PIK3C2B, BBIP1, USE1, ACVR1,
TMEM212, PLTP, SFTPC, ENOX1, CABP5, AIFM1, PCBP3, RPS3, CNPPD1, PCDHA10, TNFRSF10D, CLDN16, SPCS3, GLRB, POLR3D, C8G, GARS1, USP29, IKZF4, CLCN2, EHD3, SURF1, NTRK2, RPN1, PPAN,
PTGES3, GK, HAP1, BAG4, NYX, ETV6, NTN3, CHST8, ZNF221, IQSEC3, PRDM1, DDX39A, CD300C, CAMTA1, CXCR5, PRKAA2, KLF13, PRKAG2, SLC12A7, MEF2D, SIL1, AGGF1, SERINC1, SPHK2, SMNDC1,
LY9, LIG3, HCN2, C22orf46P, TUBBP5, ZNF576, DOCK5, SCN10A, STK3, PSMG1, ABCB8, CFH, ASL, PDE6A, CCT3, KLF4, UNC5B, DEFB4A, S1PR2, CDS1, SHOX, PKP4, YIPF4, PDE1B, GRIN2C,
HOXC10, KPLCE, NUDT7, ICAM2, CPNE7, PILRB, GNG7, BRCC3, RPAIN, TTC1, KIR2DS5, PRPF3, KIR3DX1, MMP19, NCSTN, TRPM3, DUS1L, DFFB, ZNF419, PTCD3, AUH, PSMA5, CCR10, DLG4, UQCRC1,
PLSCR2, MAGI2, LOC100131825, SMCO4, CD101, GCC1, MMP24, LAS1L, USP21, MAPKBP1, PTPN3, HLF, AXIN1, IGFBP5, ESRRB, FAXDC2, KAT6B, KCNJ10, SCNN1B, FOXD2, TMPRSS15, PARK7, ENPP1, LOC100129361, ELP3,
SLC25A28, TYMP, ECHDC2, AAMP, LPO, LDB1, TMUB2, PKN2, CARS1, RRBP1, KRTAP1-1, TNIP2, PILRA, VPS11, ABCG4, GPR107, DVL2, CCN3, ACR, TRMO, COBLL1, SIGLEC7, ICOS, BCL10, TMEM156,
BCL2L14, DDX49, RING1, GALR2, IGF2R, MBIP, RAB9A, TLX1, NEU2, ZBTB1, RPUSD2, RPS8, LOC100129648, ATP6V1B2, CCL16, DDX28, KCNMA1, ERN2, ATP6AP1, NOL12, SEC13, AHCY, RNF7, NFE2L2, KPNA6,
C1orf216, TYW2, FDPS, EEF1A1, HSPBAP1, LIMS2, DRD5, PTAFR, ST13, COL11A2, HSD17B7, PLPPR2, CD3E, MED17, CNTN2, MRPL19, MRM1, OR7E19P, ITGAX, TNK1, ITIH3, ZNF529, ANKH, EIF4E2, SMO,
SUGCT, ZNF263, LIM2, DNPH1, VCPIP1, CABP2, MKLN1, SLC38A10, PPP1R10, HDAC11, EXOSC5, UCKL1, TGM2, RPL13, ZMIZ1, TIAM2, PEX11A, NCKAP1L, EIF2B5, MCUR1, TTLL3, MTF1, RUNX1, HPS1, HOXD3,
LOC100130331, BCKDHB, DND1, RNF13, MMP25, MPDU1, CLOCK, FCGR2C, GPR25, MORC3, RNF113A, DIPK2B, CCL13, CCDC82, PEX10, GOLGA8A, KLF5, ZC3H7B, NPC1, GPX4, YTHDC1, KAT8, KIR2DS2, TPH1, PTPRT

Down-regulated or lower (300):
ADCY8, ADRB1, AFF2, AGBL2, AGPAT2, AKIRIN2-AS1, AMBN, AMOT, ANKRD2, ANKRD40, AP1S2, APOC3, APOF, ARFGEF1, ARHGAP1, ARID3A, ARR3, ASIP, ATG10, ATP8B4, AURKC, BCHE, BLTP1, BMP8A, BMP8B,
C10orf95, C5orf22, C6, C9, CACNA2D1, CACNB1, CALCR, CAMK4, CAV2, CCDC81, CD44, CD72, CDC45, CDCA8, CDK4, CELSR1, CFAP46, CHPF, CNKSR2, CNR2, COX16, CPLANE1, CSTPP1, CYP2A13, CYP2C19,
CYP2U1, CYP3A5, CYP3A7, DAB1, DCHS2, DERA, DGCR8, DHX16, DNAJA4, DNAJC13, DOCK9, DOT1L, DPF1, DPP6, DPY19L1P1, DYNC1LI2, DYNLT1, EFCAB6, EFL1, ELP5, EPHB2, ERC2-IT1, ERICH1, EZH2, F2RL1,
FAM168A, FAM86C1P, FEZF2, FGF23, FHL2, FHL3, FLRT1, FOXN3-AS2, GABRA3, GATA2, GDF3, GDNF, GHRH, GIT2, GLRX3, GPR176, GPR32, GPR45, GRM1, GYS2, GZMK, H3C3, HAUS6, HCG4B, HECW1,
HERC4, HEXA-AS1, HIPK1, HNRNPDL, HPX, HSF1, HSPA8, HTR3B, ID2B, IFNA6, IKZF1, IL18, IL4R, ITPKC, JAM2, KCNAB3, KMT2D, KRT35, KRTAP5-9, L3MBTL1, LAMA4, LARS1, LARS2, LHX5, LINC01963,
LOC100508797, LPA, LPCAT1, LRFN3, LUZP4, MADD, MAN1A2, MAPK8IP1, MBOAT7, MCM3AP, MELTF, METTL3, MIER2, MIOS, MMP16, MPP3, MRTFB, MS4A6A, MSRA, MTERF4, MYLK3, MYO10, MYO5A, MYOC, NDUFAF7,
NDUFS3, NEUROD4, NFKBIB, NHLRC2, NMRK2, NMT1, NOL10, NPY2R, NR2C1, NR6A1, NRG2, NUBP1, NXPH4, OCA2, OCRL, OPA1, OPRM1, OPTN, OR10C1, OR12D2, OR1A1, OR1F2P, OTUD7B, OVOL1, PACRG,
PAPOLA, PBOV1, PCDHGA11, PDCD5, PGAP6, PIGC, PISD, PITX2, PIWIL2, PMCH, PMEL, PMS2P4, PNMA2, POLD1, POM121L9P, POU3F3, POU5F1P3, PPFIA4, PPIH, PPP1R12A, PPP1R26, PPP3CB, PRDM16, PRDM4, PRDM5,
PRKAR2B, PRPF31, PSG1, PSG9, PTPN1, PTPRCAP, PTTG1, RAD51B, RAD54L, RAG2, RBKS, RBPJL, RFPL2, RFX3, RGS12, RHOD, RNF10, RPL19, RPL3L, RPL7A, RPS13, RPS24, SAP130, SEC24B, SEMA7A,
SERINC5, SERPINA7, SETDB1, SGCD, SH2D3C, SHANK2, SLC15A1, SLC18A1, SLC19A4P, SLC2A4RG, SLC5A4, SLC5A6, SLC66A3, SLC75A1, SMAD6, SMARCC2, SNX15, SPIN1, SPINT3, SPRYD7, SRGAP3, SSX3, ST8SIA2, STAG3L4, STX3,
SUMO4, SUV39H2, SYN3, SYT17, TAAR3P, TAAR5, TAF10, TAF1B, TAF2, TARS1, TBL1Y, TECPR2, TEDC2, TEX13A, TGFBRAP1, TIMM23, TIMM8A, TLL2, TLR7, TOP2A, TRAV8-3, TRIM48, TRIM9, TRMT9B, TSPY1,
TTLL5, TXNDC9, UBA7, UBE2D1, UBE2D2, UBE2I, UBE2L3, UBE3C, UEVLD, USP10, USP13, USP6, UTP18, WNT16, XKR8, ZCCHC4, ZFY, ZNF236, ZNF33B, ZNF43, ZNF432, ZNF460, ZNF480, ZNF613, ZNF7
